Gene list: AD-15-VR38_0.1uM
Species: Homo sapiens
Database: Harmonizome dataset NIBR DRUG-seq U2OS MoA Box Gene Expression Profiles
Description: Dose=0.1uM, (2S,4R)-N-[(2S)-6-amino-1-(1,3-benzoxazol-2-yl)-1-oxohexan-2-yl]-4-[(4-chlorophenyl)methoxy]-1-[2-(5-methyl-2-piperidin-4-yl-1,3-thiazol-4-yl)acetyl]pyrrolidine-2-carboxamide, trypsin inhibitor;Plasma Kallikrein (KLKB1) inhibitor;Prostasin (PRSS8) Inhibitor;Matriptase (ST14) inhibitor targeting PRSS8, ST14 (Novartis, 59014525)
Link: https://pubchem.ncbi.nlm.nih.gov/compound/59014525
Set type: drug perturbation
Association: gene-drug perturbation associations by differential expression of gene following drug perturbation
Measurement: gene expression by RNA-seq

Increased expression (3):
NOC4L SPANXN5 JPT1

Decreased expression (1):
- UNC13D (unc-13 homolog D)
